Organism: Homo sapiens
Source: Enrichr library LINCS L1000 Chem Pert
Set type: genes differentially expressed after treatment with a drug or compound
Resource: https://clue.io/

Up-regulated or higher (60):
CPA2, FGA, COCH, TM4SF1, STK10, HUS1, RPA1, ITGB4, AFF1, PRNP, ARIH1, RPL18, DNASE1L2, NOX4, NRP1, KCND3, PPP1R14B, NAP1L1, PKLR, PGGT1B, NALF2, PPBP, FZR1, WASHC3, PATJ,
NPY, NOS2, TAF6, ARHGAP11A, PTPRJ, CCND2, OGT, EYA2, ANKRD26, CALU, GP9, IPO7, CYP2R1, RREB1, EDA2R, TCF12, EI24, NPAS2, WNT7A, PTPN21, NPEPL1, GFUS, ITCH, NPM1, PSG1,
FOXG1, ARID1A, WSB2, SGF29, ACOX1, PRX, PRAF2, DGAT1, AHCYL2, COX7C

Down-regulated or lower (27):
- HESX1 (HESX homeobox 1)
- ADGRB3 (adhesion G protein-coupled receptor B3)
- B3GALT1 (beta-1,3-galactosyltransferase 1)
- BNC2 (basonuclin zinc finger protein 2)
- BCKDHB (branched chain keto acid dehydrogenase E1 subunit beta)
- GUCY2C (guanylate cyclase 2C)
- ARL6IP1 (ARL6 interacting reticulophagy regulator 1)
- CHD3 (chromodomain helicase DNA binding protein 3)
- EPB41L2 (erythrocyte membrane protein band 4.1 like 2)
- GTF2E2 (general transcription factor IIE subunit 2)
- AHNAK (AHNAK nucleoprotein)
- FAM120A (family with sequence similarity 120 member A)
- MELK (maternal embryonic leucine zipper kinase)
- HOXA11 (homeobox A11)
- IFNA2 (interferon alpha 2)
- COG7 (component of oligomeric golgi complex 7)
- BLOC1S1 (biogenesis of lysosomal organelles complex 1 subunit 1)
- CD8A (CD8 subunit alpha)
- CACNB1 (calcium voltage-gated channel auxiliary subunit beta 1)
- ATP6V1D (ATPase H+ transporting V1 subunit D)
- AMZ2 (archaelysin family metallopeptidase 2)
- UFM1 (ubiquitin fold modifier 1)
- GPATCH8 (G-patch domain containing 8)
- OXCT1 (3-oxoacid CoA-transferase 1)
- EML3 (EMAP like 3)
- ATXN7L1 (ataxin 7 like 1)
- ATG3 (autophagy related 3)

Set: CPC018 A549 6H-quercetin-10.0
